Gene list: harmalol-5495
Species: Homo sapiens
Database: Harmonizome dataset CMAP Signatures of Differentially Expressed Genes for Small Molecules
Set type: small molecule perturbation
Association: gene-small molecule associations by differential expression of gene following small molecule perturbation
Measurement: gene expression by microarray

Increased expression (98):
ADAM12, ANGEL2, ARHGAP35, ARHGAP44, ATP6V1D, BAIAP2, BRF2, BTD, C10orf95, CA5B, CCDC93, CCP110, CD53, COA1, COL14A1, COL8A1, CRHR2, CSF1R, CST1, CTNS, CYLD, DHX35, DNAJC4, ELAPOR1, EMP1,
EN2, FCGR2C, GIT2, GPR157, GPRIN2, HPX, HTR1F, INHBC, INO80B, ITGB4, KCNAB1, KHK, KIF1C, LAMC2, LDLRAD4, LIG4, MAN2A2, MAPK13, MED12, MICAL2, MNDA, MPO, MTSS1, N4BP2L1, NOX1,
PDE3B, PEG10, PI4K2A, PIP4K2B, PLA2G6, PLAC4, PLEKHS1, POU4F2, PPARA, PRKAA1, QTGAL, RAB11B, RAD51, RARG, RBFOX1, RPGR, RPGRIP1, RPGRIP1L, RRP12, S100A2, SELENOP, SENP5, SERHL2, SGK2, SIRT3,
SIX3, SLC10A1, SLC17A7, SLC34A2, SLC39A9, SMG5, SMPD2, SMURF1, SPDEF, SRC, SRSF7, TAF1C, TBKBP1, TBL1Y, TFPI2, TIMM8A, TMPRSS6, TNFRSF21, TTLL4, VEGFA, YY2, ZFPL1, ZMIZ2

Decreased expression (100):
ADGRG2, ADTRP, AGPAT3, ALPK1, ARHGEF5, ASPHD1, ATAD3A, ATAD5, B3GNT4, BCAS1, BCL2L2, BDH2, CBR4, CCDC88C, CDK5RAP2, CEBPA, CHML, COL4A5, COMMD10, CPAP, CTAGE9, CYP2R1, DDX43, DYNC2I1, ELMO3,
ERO1A, FBXO31, FRMD1, GID4, GLS2, GNG4, H1-4, H2BC11, HGSNAT, IFI6, ITGA3, KDM5C, KIF18A, KLC2, KMT5A, LAMA3, LCP1, LHX6, LIME1, LMBR1L, LRP2, MAFB, MAP3K2, MC1R, METTL16,
MYO1F, NHEJ1, NMU, ODF2, ONECUT2, OR7E156P, PDK2, PEX26, PFDN1, PGP, PIGL, PLEKHA6, PLEKHG6, POLA1, POLL, RAB23, RNF31, RPL23AP32, RPS6KA4, RUFY2, SEMA6D, SETD1A, SGK1, SLC25A23, SP140L,
SPHK1, SPINK5, STIM1, STK16, STX1A, SULT1E1, TAGLN, TNFSF13, TNKS2, TPCN1, TPRA1, TRABD, TRAF2, TUBA3C, TUBA3D, UBE2NL, UPK3B, USB1, VGF, ZCWPW1, ZNF134, ZNF639, ZNF668, ZNF74, ZNF85
